GSE130383_2_v_3_gps2_mouse
Mus musculus (genes given as human orthologs), Harmonizome dataset RummaGEO Gene Perturbation Signatures

wt lps macrophage strain balb/c agent 6 hour raw264.7 cells vs crispr gps2 ko macrophage strain balb/c agent raw264.7 cells (RummaGEO, )

Study: GSE130383
Link: https://rummageo.com/term-search?q=GSE130383
Set type: gene perturbation
Association: gene-gene perturbation associations by differential expression of genes across RNA-seq samples from NCBI GEO
Measurement: gene expression by RNA-seq

Increased expression (1235):
AAGAB, ABCB10, ABCC3, ABCC5, ABCD2, ABCD4, ABCG1, ABHD12, ABHD4, ABHD6, ABHD8, ABI3, ABRAXAS1, ABTB1, ACAD11, ACADM, ACAP1, ACCS, ACOX3, ACP6, ACSL3, ACSS1, ACSS2, ADA, ADAMTS10,
ADD3, ADGRE5, ADH7, ADI1, ADRB2, AFAP1L1, AGAP1, AGFG2, AGMO, AGO4, AHCY, AIFM2, AJM1, AKAP7, AKAP8L, AKR1B1, ALDH1L2, ALDH5A1, ALDH6A1, ALDH9A1, ALG10, ALG6, ALOX5, ALS2CL, AMDHD2,
AMZ1, ANG, ANGEL1, ANGPT2, ANGPTL4, ANGPTL6, ANKH, ANKLE1, ANKMY2, ANKRD10, ANKRD24, ANKRD34A, ANKRD44, ANKRD55, ANPEP, AP1S2, AP4M1, AP5Z1, APH1B, APLF, APOBEC1, APPL2, AQP11, ARHGAP15, ARHGAP18,
ARHGAP19, ARHGAP22, ARHGAP24, ARHGAP9, ARHGEF10, ARHGEF39, ARHGEF4, ARL11, ARL14EP, ARL8B, ARRB1, ARRDC2, ARSG, AS3MT, ASB10, ASF1B, ASNS, ASRGL1, ATAD2, ATG7, ATG9B, ATOSA, ATP13A2, ATP1A3, ATP2A3,
ATP6V0D2, ATP6V1A, ATP6V1C1, ATXN3, AURKB, B3GALT4, B4GALT7, B4GAT1, BAG2, BAG4, BAIAP2, BARD1, BBS10, BBS7, BBS9, BCL2, BCL7A, BDH1, BHLHE40, BHLHE41, BMF, BNIP3L, BORA, BPGM, BRCA1,
BRD3, BRD3OS, BRD8, BRDT, BRIP1, BSN, BTBD2, BTBD6, BTBD8, BUB1, C12orf43, C17orf75, C1orf159, C1orf21, C1orf216, C1QTNF6, C2orf80, C4orf33, C5orf22, C5orf24, C6orf136, C6orf141, C8orf58, CA12, CACNA1A,
CADM1, CALHM2, CAMK1, CAMK2G, CARD11, CARD9, CARS1, CARS2, CASK, CASP3, CASS4, CASTOR1, CBR3, CBX2, CBX3, CBX6, CBX7, CBX8, CCDC14, CCDC142, CCDC166, CCDC18, CCDC181, CCDC80, CCNA2,
CCNE1, CCNE2, CCNF, CCNG1, CCNI, CCSAP, CD200R1, CD276, CD28, CD33, CD81, CD84, CD93, CD99L2, CDC14A, CDC42EP3, CDC45, CDC6, CDC7, CDCA2, CDCA5, CDCA7, CDCA7L, CDK18, CDK19,
CDK2, CDT1, CELSR1, CENPI, CENPK, CENPN, CEP131, CEP55, CEP57, CEP57L1, CEP70, CEP72, CEP78, CEP97, CERK, CFAP410, CFAP418, CFAP68, CHAF1A, CHAF1B, CHEK1, CHEK2, CHST10, CHST12, CHST14,
CHTF18, CKAP4, CLDN11, CLEC5A, CLN6, CLSPN, CMTM4, CNNM1, CNNM2, CNNM3, CNST, CNTROB, COASY, COG7, COLGALT1, COPRS, COQ10A, COQ9, COX6A2, CPED1, CPOX, CPSF3, CPT2, CRAT, CREB3L1,
CREG1, CROCC, CROT, CSF1R, CSF3R, CSGALNACT2, CST7, CTDSP2, CTH, CTNS, CTSA, CTSB, CTSD, CTSE, CTSK, CX3CR1, CXCR4, CYB561A3, CYB5R1, CYFIP2, CYP27A1, CYTIP, D2HGDH, DACT3, DAGLB,
DAP, DARS2, DBF4, DCAF4, DCPH1, DDB2, DDHD2, DDIT3, DDX11, DDX43, DEK, DENND2C, DENND2D, DENND3, DEPDC1B, DEPDC7, DEPTOR, DERL1, DGKG, DGLUCY, DHCR24, DHCR7, DHFR, DHRS3, DHRS7,
DIPK1B, DIPK2A, DISP3, DMAC2, DNA2, DNAAF3, DNAJA3, DNAJB14, DNAJC28, DNAJC3, DNAJC9, DNASE1L1, DNASE2, DONSON, DPH7, DPP7, DSCC1, DSN1, DTL, DUS4L, DVL2, DYRK3, E2F1, E2F2, E2F6,
E2F7, E2F8, ECHDC3, ECSIT, EDARADD, EDEM1, EDIL3, EEF2K, EEIG1, EEIG2, EEPD1, EFCAB11, EFNA1, EIF2D, ELK3, ELOVL5, ELOVL6, ELP2, EME1, EML5, ENC1, ENKD1, ENO2, ENTPD5, ENTPD6,
ERO1A, ERO1B, ESCO2, ETAA1, ETFBKMT, EXO1, EXOC3L2, EXTL1, EXTL2, EZH2, FAABTP, FABP5, FADS6, FAM107B, FAM13A, FAM13C, FAM199X, FAM20C, FAM234A, FAM234B, FAM3C, FAM76B, FAM78A, FAM89B, FANCA,
FANCG, FANCM, FASTKD1, FBLIM1, FBXL20, FBXL4, FBXO10, FBXO21, FBXO31, FBXO48, FBXO5, FBXW4, FEV, FGD3, FGF11, FHOD1, FIGNL1, FLCN, FLI1, FLVCR1, FN3KRP, FNDC10, FOXO1, FOXRED2, FRMD4B,
FSD1L, FSD2, FUCA2, GAB3, GALC, GALM, GARS1, GART, GAS6, GASK1B, GBA1, GCDH, GDF15, GFI1, GGA2, GID4, GINS3, GINS4, GLA, GLMP, GLTP, GLUL, GMNN, GMPR, GNA12,
GNB5, GNE, GNPDA1, GNPDA2, GORASP1, GOT1, GPD1L, GPNMB, GPR137B, GPR155, GPR162, GPR176, GPR179, GPR180, GPR183, GPR65, GPT2, GRHL3, GRK5, GRTP1, GTF2IRD1, GTSE1, GUF1, GUSB, GYG1,
H1-0, HABP4, HACD4, HADH, HAUS4, HAUS5, HAUS8, HAVCR2, HBP1, HCN2, HDAC6, HDAC9, HDDC3, HEBP2, HELB, HELLS, HEXA, HHEX, HIBCH, HIP1, HLCS, HLTF, HMG20B, HMGB3, HPGD,
HPGDS, HPS3, HPSE, HS1BP3, HS2ST1, HSD17B11, HSD17B4, HSDL2, HSPA4L, HTATIP2, HTR1B, HYAL1, HYCC2, ICA1, IDH1, IDUA, IFFO1, IFT140, IFT46, IGF1, IGFBP4, IK, IKBIP, IL16, IL7R,
ILF2, IMPA2, ING1, INIP, INTS10, INTS6L, IPMK, IRAG2, IRF2BP2, ISYNA1, ITPR2, JADE1, JMY, JUN, KANK2, KATNB1, KBTBD11, KCNJ2, KDM1B, KDSR, KIAA0513, KIAA1958, KIAA2012, KIF15, KIF18A,
KIF21B, KIF2A, KIF2C, KIF3A, KIF3C, KIFC3, KIZ, KLC4, KLHDC1, KLHL21, KLHL22, KLHL23, KLHL24, KLHL30, KLHL33, KLHL42, KLHL6, KLRG2, KMT5C, KNSTRN, KXD1, L3HYPDH, L3MBTL3, LACTB, LACTB2,
LAMP1, LAT2, LAYN, LDB1, LDLRAD3, LDLRAP1, LETMD1, LHFPL2, LIG1, LIN7C, LMNB2, LMO2, LONP1, LONRF3, LPCAT1, LPIN1, LRGUK, LRIG3, LRP8, LRPPRC, LRRC20, LRRC27, LRRC28, LRRC45, LRRC75A,
LRRC8B, LRRCC1, LTA4H, LTC4S, LY9, LYL1, LYST, LZTR1, LZTS3, MAD1L1, MAN1C1, MANBA, MANEA, MAP2K6, MAP3K1, MAP4K2, MARCHF9, MARS1, MARVELD1, MASTL, MBD4, MBLAC2, MBOAT1, MBP, MCCC2,
MCF2L, MCM2, MCM3, MCM4, MCM5, MCM6, MCM7, MCM8, MCOLN1, MEF2C, MEGF9, MEIS2, MELK, MFSD11, MFSD6, MGAT4B, MGME1, MIB2, MIIP, MINDY2, MIP, MKNK2, MLLT11, MMAB, MMD,
MMGT1, MMS19, MMUT, MOB3B, MORC4, MPZL1, MR1, MRGPRE, MRNIP, MRPS6, MSH2, MSH3, MSH6, MTFP1, MTRFR, MTSS1, MVB12B, MVD, MXD4, MXI1, MYADML2, MYBL2, MYH7B, MYO1F, MYO7B,
N4BP2L1, N4BP3, NADK2, NADSYN1, NAGA, NANOS1, NANS, NAPB, NAPEPLD, NARF, NASP, NATD1, NAV1, NAV2, NCAPD2, NCAPD3, NCAPG, NCAPG2, NCAPH, NCEH1, NDC80, NDE1, NDRG1, NDRG2, NDRG4,
NECTIN1, NEDD9, NEIL3, NEK2, NEK7, NEMP2, NEURL1, NEURL1B, NFIA, NHSL3, NICN1, NINL, NIPA1, NIPAL3, NIPSNAP1, NLRC3, NLRP10, NOA1, NOSTRIN, NQO2, NR0B2, NR1D2, NRM, NRP1, NSL1,
NT5DC2, NUDT4, NUF2, NUP85, NUSAP1, NXPE3, OIP5, OIT3, OPCML, ORAI3, ORC5, OSBPL1A, OSBPL2, OSBPL3, OSBPL8, OSGIN1, OSTM1, OTUB2, OTULINL, OVGP1, OXA1L, OXCT1, OXNAD1, OXSM, P2RX7,
P3H3, PABIR2, PACC1, PADI2, PAK1IP1, PALD1, PANK1, PANX1, PAOX, PAPSS1, PAQR4, PAQR7, PARP16, PARPBP, PASK, PATZ1, PAX6, PBX3, PCDHA6, PCGF2, PCGF6, PCK2, PCMTD1, PCTP, PCYOX1,
PCYOX1L, PCYT2, PDCD4, PDE4D, PDIA4, PDP1, PDXK, PDXP, PEX10, PEX11B, PFKFB2, PFKM, PGAP1, PGAP6, PGM2L1, PGPEP1, PHF10, PHF19, PHKA1, PHLDA3, PHYHIPL, PI16, PIANP, PIDD1, PIGH,
PIK3C3, PIK3R2, PIMREG, PIP4K2A, PIP4P2, PITPNC1, PKIB, PKN3, PKP2, PLA2G15, PLAU, PLCG1, PLCL2, PLD1, PLEKHA1, PLEKHG5, PLEKHH2, PLEKHH3, PLEKHM1, PLEKHO1, PLIN3, PLOD2, PLSCR4, PLXDC1, PLXNA3,
PLXNC1, PLXND1, PMM1, PMP22, PMS1, PNPLA7, PNPO, POFUT4, POGLUT3, POLA1, POLD1, POLD2, POLE, POLE2, POLH, POLK, POLR3G, PON2, POU6F1, PPARGC1B, PPAT, PPCDC, PPFIA4, PPM1D, PPM1E,
PPOX, PPP1R21, PPP3CA, PRIM1, PRIM2, PRIMPOL, PRKAG2, PRKAR2B, PRKCH, PRKRA, PRMT2IP, PROS1, PRPS2, PRSS35, PRUNE1, PRUNE2, PRXL2A, PRXL2C, PSAP, PSAT1, PSEN2, PSIP1, PSRC1, PTDSS2, PTGR2,
PTGR3, PTGS1, PTH1R, PTPN21, PTPRA, PWWP3A, PYCR1, PYGB, RAB27A, RAB3A, RAB3D, RAB3IL1, RAB4A, RACGAP1, RAD51AP1, RAD51C, RAD51D, RAD54B, RAD54L, RADX, RALBP1, RANBP3L, RAP2A, RARB, RASA3,
RASGRP3, RASSF3, RASSF5, RASSF7, RB1, RBL2, RBM38, RBPMS, RCAN3, RCBTB1, RCOR3, RCSD1, RECQL, RECQL4, REEP6, RELL1, RERE, RETREG1, RETREG2, RETSAT, RFC2, RFTN1, RFTN2, RGS11, RGS18,
RHEBL1, RHOD, RHOT2, RILPL1, RIN3, RITA1, RMND1, RMND5A, RNASE4, RNASEL, RNF128, RNF130, RNF144B, RNF166, RNF167, RNF170, RNF181, RNF227, RORC, RP2, RP9, RPA1, RPS6KA5, RRM1, RRM2,
RTF1, RTTN, RUBCNL, RUNX2, RWDD2A, RXRA, S1PR1, SALL2, SAMD1, SAPCD2, SARS1, SASH3, SC5D, SCAMP1, SCAMP5, SCARB1, SCCPDH, SCEL, SCLY, SCPEP1, SCRN3, SDHAF1, SEC14L1, SEC22C, SEMA4G,
SEPTIN6, SERINC3, SERPINF1, SESN1, SFT2D2, SFT2D3, SFXN1, SFXN3, SGO1, SGPP1, SGSH, SGSM2, SGSM3, SH2D3C, SH3BGRL2, SH3BP1, SH3GLB2, SHB, SHC4, SHCBP1L, SHMT1, SHMT2, SHPK, SHTN1, SIAE,
SIPA1, SIRPA, SIRT7, SKA1, SKA3, SKIDA1, SKP2, SLA, SLC16A12, SLC16A7, SLC17A5, SLC17A9, SLC19A2, SLC1A4, SLC25A10, SLC25A30, SLC25A36, SLC25A40, SLC25A42, SLC25A45, SLC25A51, SLC26A11, SLC29A1, SLC2A8, SLC30A5,
SLC35H1, SLC37A2, SLC37A4, SLC43A2, SLC44A2, SLC45A4, SLC46A3, SLC48A1, SLC5A3, SLC66A3, SLC68A1, SLC6A13, SLC6A8, SLC6A9, SLC7A4, SLC8A1, SLC9A5, SLC9A6, SLC9A9, SLCO4A1, SMAD3, SMARCA2, SMARCD2, SMC3, SMPD2,
SMYD3, SMYD4, SNTA1, SNX14, SNX24, SNX29, SNX30, SNX7, SNX9, SORL1, SORT1, SPDL1, SPEG, SPICE1, SPINK5, SRPK2, SSBP3, SSR1, SSX2IP, ST14, ST6GAL1, ST8SIA4, STARD5, STC2, STEAP3,
STIMATE, STRADB, STRBP, STX17, STX2, STXBP4, STXBP5, SUN2, SUOX, SUSD3, SWSAP1, SYNGR1, SYT11, TACC2, TADA2A, TAF6L, TARS3, TBC1D15, TBC1D16, TBC1D17, TBC1D2, TBC1D2B, TBC1D31, TBC1D32, TBC1D4,
TBC1D9, TBCCD1, TBL2, TCF19, TCF3, TCP11L1, TCP11L2, TCTN3, TDP1, TECPR1, TEDC1, TEF, TERT, TEX264, TEX9, TFAP4, TFB1M, TFDP1, TFDP2, TFEB, TGFBR1, THEM6, THNSL1, TICAM2, TIGD2,
TJP3, TK1, TK2, TKFC, TM7SF3, TMC6, TMCO6, TMEM102, TMEM120B, TMEM129, TMEM131L, TMEM135, TMEM144, TMEM154, TMEM175, TMEM181, TMEM218, TMEM231, TMEM271, TMEM273, TMEM38B, TMEM64, TMEM86A, TMEM9, TMPO,
TMX2, TNFSF12, TNK2, TNS4, TOB1, TOM1L1, TONSL, TOPBP1, TP53INP1, TPGS2, TPRA1, TRAF3IP3, TRAIP, TREM2, TREML2, TRIB3, TRIM16, TRIM24, TRIM37, TRIM45, TRIM65, TRMT2A, TRMT2B, TSC22D3, TSPAN10,
TSPAN13, TSPAN14, TST, TTC12, TTC14, TTC39A, TTC7A, TTK, TTLL1, TTYH2, TUBG1, TWSG1, TXNDC16, TXNIP, TYMS, UBA2, UBAC2, UBE2T, UBQLN2, UBR7, UCN, ULBP1, UNC119, UNG, URI1,
USF2, VEGFA, VEGFB, VMAC, VSIG10, VSIR, VWA7, WASHC2C, WDHD1, WDPCP, WDR45, WDR6, WDR62, WDR7, WDR76, WDR90, WDR91, WEE1, WLS, WWP1, XNDC1N, XPC, XRCC1, XRCC6, XXYLT1,
XYLB, YARS1, YPEL2, YPEL3, ZBED3, ZBTB14, ZBTB18, ZBTB22, ZBTB25, ZBTB38, ZBTB47, ZBTB8A, ZC3H6, ZC3HAV1L, ZDHHC14, ZDHHC24, ZFAND1, ZFAND4, ZFP36L1, ZFP41, ZFP69, ZFPM1, ZFYVE9, ZMAT3, ZNF22,
ZNF239, ZNF346, ZNF362, ZNF367, ZNF385A, ZNF770, ZNF775, ZNRF2, ZRANB3, ZW10

Decreased expression (1401):
RAB39A, NFYC, POLD4, JMJD6, TRAF1, TOR1AIP2, KIF17, MAP2K3, DNAJB9, VAPA, IL36G, SOD2, LACC1, ENTR1, KREMEN1, FXYD1, SLC25A25, EIF5A, MYD88, TAF7, HLX, RELB, PIN1, USP21, DDX24,
ELOVL4, HERC4, PNPT1, ABI1, NAB2, HSPA8, IGF2BP2, SHBG, LTBR, EIF6, PDE4B, HCLS1, MAP2, VMA21, ECE1, U2AF2, RNF11, ITGB6, ROBO2, LAPTM4A, AEN, LGALS8, FAM133B, ACTA2, TRMT13,
AKAP12, DNTTIP2, GAPDH, C1QTNF12, PIM3, SOCS3, SEMA4C, NOD2, XRCC5, PRKAR1A, TMEM185B, PLA1A, WDR43, ALDH1B1, TNIP2, BCL6B, TSLP, MARCHF5, SMPDL3B, ACIN1, EGLN2, GSTT1, SGK3, HDAC1, RBM7,
MED29, PTGS2, CPQ, COQ10B, KIAA2013, TNFRSF9, RHOBTB1, MBD2, FLRT3, ARG2, MAP1LC3A, MINPP1, RAB31, KCND1, FPR2, SLAMF7, SSC4D, B4GALT5, IFI27L2, BLOC1S6, DTX2, GPC1, EIF4G2, CMTM6, PLD3,
GGNBP2, NOD1, SYT16, OR5A1, FPR1, LRRFIP1, PSMA4, FNBP1L, IL10, BCO2, PSME1, SRC, EHBP1L1, SPTY2D1, FNDC7, XCR1, NFKBIB, F10, IRF1, MITF, MUL1, KIAA1191, CPD, LCN2, AP1S1,
TICAM1, MAX, TBK1, SLC2A1, CCL17, KLF6, BTG1, KBTBD2, LSM10, ATRIP, HERC6, CRK, VGF, ABCA1, MTMR14, NUCLEOLIN, MOB1B, DAXX, SHISA3, CXCR5, ANXA1, IFITM5, HM13, PID1, LZTFL1,
RSBN1, LARP7, TPM4, EBI3, HNRNPAB, BASP1, ARF3, ZC3H7A, SDC1, MITD1, PDCD10, ASB6, MTNR1B, FYTTD1, CCNC, P4HA1, ID1, STAT5A, PLAUR, TMEM87B, SRF, C6orf47, DNER, JUNB, C6orf120,
LPAR1, OGFR, PRKG2, CFP, NLRC5, ITGAL, ALAS1, RNPEP, TOR1B, PARP11, EML1, AXL, RTP4, TASL, COPS8, E2F3, NT5C3A, AEBP1, CSRNP1, TOB2, PPP2R5A, ARPC5, DCUN1D3, CCDC71L, TNFAIP2,
DIAPH1, SRGN, NFXL1, CACNB2, C5AR1, RFFL, MFHAS1, DHX15, PMEPA1, BMP10, SLC13A1, FHL3, TLE4, IGSF8, SLC26A4, FLT3LG, PLEKHN1, LGALS9, PLCD1, ARF6, EDN1, METTL16, ENPP4, DLL1, PCDH7,
FYN, FAR1, FBXO15, SEPTIN7, C21orf91, TMEM176B, CAMK2D, PLEKHF2, CD164, SPOP, CSN1S1, PHF23, INA, CCL2, POP4, ZNRF1, DNAJB6, FARSA, BTG2, STOML1, PA2G4, MSANTD3, PTPRN, CDC42EP4, NT5C1A,
HBEGF, NFIL3, ITGA5, COP1, LCAT, RIGI, WDR1, VASP, ITM2B, HNRNPH2, PI4K2A, PINX1, ATG4D, RIPK2, PAF1, ATP10A, PPP4R2, PAX5, ATF3, DMWD, TMEM171, TNFSF10, EMP2, TRIOBP, TRAF5,
USP25, CTSC, AKIRIN1, MTFR2, IL6, ITPKC, RGS16, RNF121, BLNK, APOBEC3H, FRMD4A, TMEM67, SLC25A28, HDC, TRIM13, STX6, HDGF, TLR3, PRR13, CAPG, SAMHD1, ARHGEF3, MICALL2, NLE1, ILDR1,
PLEKHA4, UTP14A, RABGEF1, ACER3, ESRRA, HNRNPDL, BZW1, IL18BP, IL13RA2, PLA2G4A, TUBA1A, YWHAH, RHOC, SERPINB2, ARHGEF12, RSAD2, XYLT2, NR1H3, PRCC, SERTAD1, JDP2, TMEM140, LAG3, HMCN2, CYBC1,
FCRLB, CUTC, TMCO5A, ZNF513, NAA20, EGR1, BIRC2, MGAT1, SLC9D1, ST6GALNAC4, PPP1R15B, RAPGEF2, KCTD10, FGR, CH25H, DGKH, HTRA4, TNC, PSD, VPS72, FHAD1, RESF1, CDIPT, FYB1, DCK,
PTPDC1, RIOK2, YTHDF1, GSAP, DOK3, LUC7L3, IL15RA, DEGS1, EXOC3L4, CBFB, RMDN2, SMOX, CD82, CCL22, BYSL, CMPK2, SNX10, PTPN12, ADAMTS17, KCTD5, RASA4, UBE2D3, USP38, GRAMD1A, LENG1,
LDLRAD4, HOOK2, CXCL16, TES, PFKFB3, ADAM33, BMP2, RAB5C, PRMT2, CD207, DPEP3, DMPK, NFKBIE, PNP, CD36, SLC25A22, RNF135, TENT5A, SH3GL1, ASS1, TNFRSF1B, TNFSF4, TMEM68, NOS2, PARP10,
TLCD2, GRB2, TTC19, GIPR, PIM1, GGPS1, TUBB6, COL27A1, UBALD2, LMNA, GPR84, PSMD3, TMEM134, CCND2, BATF2, NLRP3, FHOD3, IL1RN, TNIP1, LSG1, TMEM165, SYT7, KIRREL3, C19orf47, CD83,
CSF3, ATG16L1, PPM1L, SMAD7, SPINDOC, ARHGAP23, SLTM, ALDH1L1, IGSF3, AAR2, NTN1, CDK2AP2, CRLF2, CYP4V2, LRRC49, LIPG, CDC42EP2, OTUD5, TASP1, UBE3A, SELENOW, KLC2, HSPA1A, GDNF, TBXAS1,
SLAMF9, MTHFR, SHISA5, IRF2, PSD3, PFKL, SIK3, CRISPLD2, FAM241A, CCL24, STIP1, THOC6, DARS1, MGAT2, SH2D2A, PIM2, STAT1, TBC1D13, TNIP3, SDAD1, MEX3C, STXBP3, FST, RASSF1, VIM,
CLEC4E, AGTRAP, PPA1, AVEN, MTMR7, PTPN5, GPS2, SLAMF8, TOR3A, INHBA, IFIT2, SLC6A4, EML2, HNRNPD, PTPRJ, KEAP1, H3-3B, DLGAP4, SLC39A2, CRPPA, RUMY1, LPL, PCBP1, SPSB1, RAB22A,
ST3GAL4, TFPI, ISG15, TRAPPC13, ZHX2, CHCHD4, MAF, SGMS1, CEBPB, PLOD3, EVL, JAM2, FOXF1, KHDRBS1, DOK2, BTBD10, TMED5, RCAN1, HSD17B12, UBE2E2, UHRF2, MAGED1, RNF41, RPE, M6PR,
RAB21, UBE2Z, ARC, STXBP1, FAS, IL1B, C19orf12, IL13RA1, LYPLA2, AURKAIP1, CLK3, CEP63, MRPL52, CDYL2, NIBAN2, SLC26A9, CGGBP1, IRF5, MCUR1, PLK2, PAPPA2, FOSL2, HEATR9, NFIB, NRAS,
RHBDD2, ACSL5, ID3, PSMB9, NOTUM, FMR1, CA13, HCAR2, MXD1, OSMR, F11R, LYN, CEBPD, PELO, TSPAN3, MANBAL, ZFYVE16, DRAM1, ACY1, PPFIA3, CLIC4, CHPF, STX11, IL19, UBA7,
ZNFX1, CDK17, TP53I11, CCR9, RNF25, RNF114, PDE1B, TRPV2, MMP14, GNB2, FSCN1, SZRD1, NFKBIA, RAB8B, TRA2B, CSNK2A2, PITPNA, XAF1, SMNDC1, STIM2, USP12, AIM2, RGCC, CREB3, RTN2,
GYPC, ANKRD66, FICD, CLDND1, TMEM88, IFI35, XKR8, CMTM3, LOX, HMX3, MS4A4A, ANXA7, PDCD1, MVP, TGM2, DNLZ, GCH1, MLKL, GNB4, BET1L, FOS, IL18, PSMB10, RHOQ, TMEM132A,
SF3B4, ITGAV, AXDND1, CFLAR, HMGA1, RBMS1, SMIM3, HIVEP2, NOTCH1, WSB2, MUSTN1, GPAT3, DUSP16, ELAVL1, TNFAIP3, LSP1, CALCRL, EIF4E2, CPNE8, DCP2, SDC4, NPY1R, BTG3, PUF60, IFFO2,
FLRT2, GGA1, RHBDF2, OCSTAMP, IER5, BCL7B, SRSF6, C3AR1, PGS1, IL27, GCK, YBX3, KCNAB1, OPTN, TMX1, ILDR2, UBE2F, FBXO33, PIGV, CKS2, ACVRL1, DNAJA2, GOSR1, VMP1, GJA1,
CD40, CCL5, ADORA2A, PGM5, NUDT13, ABHD16A, TBC1D10B, PLAGL2, FGF10, NCK2, LIPE, PARP12, CD80, PPP1R11, ARL5B, KLF5, PARP8, ZC3H12A, NAMPT, RGL1, UBE2N, PARP14, TRMT1L, MACIR, ITGB7,
TFG, UCHL1, RSRC2, CCT3, YTHDC1, ASB11, TRIM21, APOBR, STAP1, MYO10, PTPN1, KLK9, IRF8, SPTBN2, NR4A1, ARAP1, MARCKSL1, IL10RA, ARPC3, EEF1A1, ATP6V1E1, DGAT2, HCK, PLIN2, MX1,
CD247, EIF3B, ILRUN, ACTG1, OSM, SPACA6, PRDX5, MAFK, SCO2, PSME2, CD47, COL9A3, EFHD2, ASPH, SOWAHC, ERRFI1, MYC, GMFB, ZNF821, AEBP2, PDPN, MSR1, SYNCRIP, DNAJB5, YWHAG,
NOP58, GSPT1, ANAPC10, STARD3, BCL2L1, ASB1, RNF139, CEPT1, NOC4L, PPP2R2A, EMP3, KCNK13, THEMIS2, HSP90AB1, MMP13, GADD45B, SMARCE1, TIGIT, CREM, POU2F2, PFN1, MALT1, AK4, MAGOHB, HMX2,
F9, PES1, IKBKE, NUS1, CLN3, PPM1K, NCKAP5, CCND3, SLC7A2, RAB11FIP1, YWHAZ, TOX4, GPR85, STING1, HSP90AA1, HSPA5, PGAP2, LIF, EIF5, AFTPH, SLC15A3, PTGER2, GSTT4, PMM2, PRDM5,
RAP1B, ETF1, AREG, VPS37B, DPEP2, ITPRIPL1, SPATS2L, CD37, MAFB, ETV3, ACOD1, TMPRSS2, LRRC25, MSRA, CCDC88B, CD14, RARA, EIF4E, LARP1, PDLIM5, MCOLN2, MILR1, ALDH1A2, IL17RA, SLCO2A1,
OLR1, TNF, DNAJA1, FEZ2, ARF1, DDX28, CLEC12A, PRPF38B, LYSMD2, NFKB2, TAPBP, OAF, THBS1, PSMA6, MDM2, BCL10, KLHDC3, YRDC, NOX1, UBE2G2, CCR1, MRC1, JUND, GSTK1, TREX1,
RMDN3, RAP2C, BFAR, CLINT1, CCDC86, SLC5A1, P2RX4, ADORA2B, CCDC174, SRSF7, CACNG8, SLC4A7, ATXN7L3B, DUSP8, UNC93B1, PRKCD, EGR2, TMEM184B, CYFIP1, NECTIN2, EIF2S1, PTPN7, CCNL1, NAA25, BOP1,
DYNC1I2, MAP2K1, NUB1, VRK2, TDRD7, VAT1L, FURIN, TNFRSF1A, TIMP1, SUCO, SPHK1, DBNL, MED27, CX3CL1, IRF9, SAV1, COXFA4L3, ACTR2, CXCL14, PDLIM7, VEZT, ZNF768, CD86, USPL1, ST3GAL1,
GPALPP1, RALGDS, GNAT3, MORF4L2, AGPAT4, SLC11A2, GPBP1, RAB12, TM4SF1, CLIC1, JARID2, ERICH2, NPTXR, DHPS, SERINC2, IER3, INO80E, PELI1, TSPO, SLC12A9, PITPNM1, FAP, DUSP2, CNKSR1, NAA30,
COX18, ICAM1, RAB3GAP1, ADAR, CD9, RNF31, IL15, GTF3C6, PLSCR3, ETNK1, H1-10, TNFRSF12A, FBXL5, HAPSTR1, SOX30, AZIN2, HMGCS1, CISH, TRIM25, CCNJ, MICU2, SRSF1, CSF2, ARL1, KLF8,
NCF4, UBE2S, TANK, IRF7, GORAB, RBM25, ELOA, RPL7L1, CCRL2, TRIB1, TRAFD1, USP18, ADAMTS4, TARBP2, PRR5L, TWF1, CFB, DAD1, DRC4, LSM14A, PHC2, AFG2B, FOXP1, ALDH16A1, PTGES,
CMKLR1, NRBP1, IL1RAP, CHSY3, ZYX, EHD2, TLR2, PPIF, RNF34, MINDY3, MSANTD2, ZFAND3, PAFAH1B1, AGRN, LNPK, ACVR1B, MAPKAPK2, TENM3, CNOT7, NECAP1, SERPINE1, CDC42, TMA16, DUSP1, MMP9,
GPATCH4, SEMA6D, RBM43, P2RY2, ACTR3, CCR2, ELL2, TLK2, OSGIN2, USB1, TMBIM1, AIDA, STK40, MEFV, TMEM106A, PLS3, STAT2, SGMS2, OPN3, TUT7, GDA, PHLDA1, ARL6IP1, BRD2, UBASH3B,
ZDHHC2, IL1A, COL18A1, GTF2F1, SBNO2, BCL3, FYRD1, STEAP4, IFNB1, DENND6B, NFKBIZ, SERTAD3, VEGFC, CSNK1A1, NADK, PLA2G4C, PPP4R1, SLC12A4, PRNP, ZNF281, TGM1, NR1D1, TPST1, KAT2B, BCL6,
DDA1, TAGLN2, CCDC25, APH1A, UNC80, CA4, TWIST2, EVI2A, GCNT2, MAP3K8, ADORA3, ZNG1A, TMEM219, MARCKS, TXK, SFPQ, PDGFB, RAB5A, KLRK1, ATOSB, PLBD1, GSDMD, CHST7, TAP1, TAP2,
ANTXR1, TTC39C, PTGER4, KALRN, TUBA1C, SLC20A1, BST1, GMPR2, LSM12, TLNRD1, DRG2, SELENOT, GPR35, PLET1, CCR3, EREG, PRSS22, TRMT10A, SH2D6, DCAKD, DUSP11, SASH1, MYADM, ARMC5, CEMIP2,
APOD, WDFY1, TIAM1, KDM6B, SAR1A, CARHSP1, CAPN1, RGS8, HELZ2, NUFIP1, SRCIN1, SPHK2, ZNF653, CNDP2, SHF, MYO1G, ACTB, NFKBID, TRPM4, IL2RG, PAK4, ZBTB32, ACOT9, ARIH2, EPSTI1,
RNF6, LTA, HSPH1, SLC39A14, EHD1, TNFSF15, UPP1, RGMB, ADGRL2, IFNGR2, IL33, PTPN13, GMPPB, RBFOX1, PSMD11, CHMP4B, IP6K2, EIF2AK2, ZUP1, CRACDL, NOL10, MAFF, COTL1, EMILIN2, DENR,
WSCD2, STAT3, SOCS5, EIF2B3, SLC40A1, SNX2, ACSL4, PRMT6, PLK3, ZFP36, SDC3, CCL20, DNAJB1, YJU2, DCSTAMP, ATAD1, KCTD12, APBA1, WSB1, ART3, CD274, RAB18, KARS1, TGFB1, NUPR1,
MAP3K11, IST1, SPI1, LCK, CLCF1, PCGF5, RRP9, TMEM176A, IL4R, RIPK3, CRLF3, VPS37C, VTA1, RHOG, SLC31A2, TMEM120A, PLEK, IGF2BP1, NPC2, FRMD6, WHAMM, EPOP, RAB32, ISG20, PPP2CA,
SNW1, NMI, SF3B1, SAMD9L, PERM1, ARF4, JAK2, PSTPIP1, SCAMP4, ZNF18, TNNT2, PLEKHF1, BLCAP, DHX58, TMEM50B, TENT4A, FBXO28, CP, CASP8, LAD1, FTSJ3, DMKN, LAP3, SWI5, PRDM1,
KCNN4, MSL1, POLR3D, TLE3, GTPBP4, MAPK1IP1L, TRAPPC14, ARMC8, RNF213, HNRNPA2B1, SLC6A1, ATP6V1B2, REL, SBDS, COL6A1, SNX18, IRF2BP1, SCARF1, RNF149, MYBPC3, TUBA8, SLC7A6OS, CGAS, SOX9, YIPF6,
STAMBPL1, NEK6, CYTH4, MYEF2, PSMD12, ENG, PENK, DNASE1L3, ABTB2, NCK1, ODC1, TRA2A, SAP30, FNDC3A, SLC11A1, HNRNPK, ACP3, DTWD1, GTF2H3, IER2, IL7, SEMA3E, TACR2, TANC2, IRAK2,
TBX15, GFPT2, ARMC7, TFRC, COL5A3, ITGB8, AHR, OAS3, BCL2L11, MYLK2, OCIAD1, MISP, MCL1, EIF4A1, GNB1, STX12, PDZK1IP1, LIX1, HNRNPF, ACOT7, EVA1B, CAPZA2, RND3, PPIC, CDKN1A,
TRAF3IP2, UBE2L6, OLFML3, CAMLG, RND1, TRAF2, DUSP5, PROCR, SPRY2, HILPDA, GLRX, LCP2, SPTLC2, PHLDB2, PAFAH1B2, EWSR1, CD44, GADD45G, IFI44L, ARID5A, ERCC1, WDR37, AP1S3, PLEK2, PSMC1,
NFKB1, PIK3AP1, THBS4, ENTHD1, CAV1, RCN1, MNMIP1, PDGFA, FAM178B, SOCS1, PSMB8, TNFRSF8, VPS54, ISG20L2, SKIL, IFIH1, FILIP1L, ANXA2, DNAI2, SPOPL, RIOK3, LRRC4C, TAPBPL, FNBP4, RIN2,
DDX5, HAS1, TOR1AIP1, SPPL2A, HNRNPC, PRPF38A, TPBG, POR, VPS37A, CERS4, SP100, CSF1, B3GNT7, PTPN22, CHD7, BST2, RAB20, SPRYD7, MOV10, CASP7, RNF19B, SYNPO2, SCIMP, LGALS3BP, ZMYND15,
LRP10, HAMP, IRX3, METTL6, ZFAND5, UBXN11, SH3GLB1, PIK3R5, IL33R, HAP1, IRF2BPL, TIPARP, ZRSR2, SYS1, FCGR1A, OTUD1, PARP9, TMTC2, PSPC1, KCMF1, FOSL1, TMBIM6, MPP1, NIPA2, SMIM7,
AMIGO3
